CPC014 SKB 24H-wortmannin-10.0
Homo sapiens, Enrichr library LINCS L1000 Chem Pert

Set type: genes differentially expressed after treatment with a drug or compound
Resource: https://clue.io/

Up-regulated or higher (28):
- ARTN (artemin)
- ANAPC5 (anaphase promoting complex subunit 5)
- CLINT1 (clathrin interactor 1)
- C2orf72 (chromosome 2 open reading frame 72)
- EPHA3 (EPH receptor A3)
- TIMELESS (timeless circadian regulator)
- PTPN6 (protein tyrosine phosphatase non-receptor type 6)
- BABAM2 (BRISC and BRCA1 A complex member 2)
- CREB3L1 (cAMP responsive element binding protein 3 like 1)
- DHRS12 (dehydrogenase/reductase 12)
- CDH2 (cadherin 2)
- CACTIN (cactin, spliceosome C complex subunit)
- ARHGEF2 (Rho/Rac guanine nucleotide exchange factor 2)
- KLK13 (kallikrein related peptidase 13)
- CORO1A (coronin 1A)
- TOR1AIP1 (torsin 1A interacting protein 1)
- DDX52 (DExD-box helicase 52)
- APOOL (apolipoprotein O like)
- FXYD5 (FXYD domain containing ion transport regulator 5)
- BGN (biglycan)
- ERG (ETS transcription factor ERG)
- CHST3 (carbohydrate sulfotransferase 3)
- GINS1 (GINS complex subunit 1)
- ARHGEF12 (Rho guanine nucleotide exchange factor 12)
- ZNF586 (zinc finger protein 586)
- CEP83 (centrosomal protein 83)
- ATG9A (autophagy related 9A)
- IGFBP1 (insulin like growth factor binding protein 1)

Down-regulated or lower (52):
- XPNPEP2 (X-prolyl aminopeptidase 2)
- ENPP1 (ectonucleotide pyrophosphatase/phosphodiesterase 1)
- KAT8 (lysine acetyltransferase 8)
- PID1 (phosphotyrosine interaction domain containing 1)
- APEH (acylaminoacyl-peptide hydrolase)
- CD55 (CD55 molecule (Cromer blood group))
- NPAS2 (neuronal PAS domain protein 2)
- ZNF821 (zinc finger protein 821)
- HBB (hemoglobin subunit beta)
- NRIP3 (nuclear receptor interacting protein 3)
- KERA (keratocan)
- LMF2 (lipase maturation factor 2)
- KRT4 (keratin 4)
- ATAD2 (ATPase family AAA domain containing 2)
- HAVCR1 (hepatitis A virus cellular receptor 1)
- ABHD2 (abhydrolase domain containing 2, acylglycerol lipase)
- ITGA8 (integrin subunit alpha 8)
- HTR2C (5-hydroxytryptamine receptor 2C)
- ARHGAP33 (Rho GTPase activating protein 33)
- IL6ST (interleukin 6 cytokine family signal transducer)
- MDN1 (midasin AAA ATPase 1)
- HNRNPA3 (heterogeneous nuclear ribonucleoprotein A3)
- APMAP (adipocyte plasma membrane associated protein)
- ZNF83 (zinc finger protein 83)
- NRIP2 (nuclear receptor interacting protein 2)
- CENPC (centromere protein C)
- ITCH (itchy E3 ubiquitin protein ligase)
- ZNF329 (zinc finger protein 329)
- ANK1 (ankyrin 1)
- GJB3 (gap junction protein beta 3)
- ABI2 (abl interactor 2)
- HLA-DRA (major histocompatibility complex, class II, DR alpha)
- HTR3A (5-hydroxytryptamine receptor 3A)
- MTCL2 (microtubule crosslinking factor 2)
- BNIP3 (BCL2 interacting protein 3)
- TM9SF1 (transmembrane 9 superfamily member 1)
- DNAH3 (dynein axonemal heavy chain 3)
- CLCNKB (chloride voltage-gated channel Kb)
- BDH2 (3-hydroxybutyrate dehydrogenase 2)
- CDC14B (cell division cycle 14B)
- DTNA (dystrobrevin alpha)
- MTCL1 (microtubule crosslinking factor 1)
- NSDHL (NAD(P) dependent 3-beta-hydroxysteroid dehydrogenase NSDHL)
- ACAA2 (acetyl-CoA acyltransferase 2)
- AGER (advanced glycosylation end-product specific receptor)
- POLD4 (DNA polymerase delta 4, accessory subunit)
- CDC16 (cell division cycle 16)
- GGA2 (golgi associated, gamma adaptin ear containing, ARF binding protein 2)
- ZSWIM1 (zinc finger SWIM-type containing 1)
- KCNMA1 (potassium calcium-activated channel subfamily M alpha 1)
- ALMS1 (ALMS1 centrosome and basal body associated protein)
- ATP2B2 (ATPase plasma membrane Ca2+ transporting 2)
